AF-73-ON54_1uM
Homo sapiens, Harmonizome dataset NIBR DRUG-seq U2OS MoA Box Gene Expression Profiles

Dose=1uM, Benazepril, Angiotensin-I Converting Enzyme (ACE) Inhibitors targeting ACE (Novartis, 5362124)

Link: https://pubchem.ncbi.nlm.nih.gov/compound/5362124
Set type: drug perturbation
Association: gene-drug perturbation associations by differential expression of gene following drug perturbation
Measurement: gene expression by RNA-seq

Increased expression (23):
RPLP2 COX7C FAU APRT C19orf33 SSR4 RPS15 SEMA4A COX6B1 POLR2L NME1 RPA3 MT1E COX6A1 UBA52 BOLA2B LSM7 RPL35 UQCR11 TMSB10 CHMP2A TMEM258 LGALS1

Decreased expression (9):
PSMF1, SREBF1, SDR42E1, GPN1, SLC43A3, ZNF827, FTO, KPNB1, COL1A1
